Organism: Homo sapiens
Source: Enrichr library RNAseq Automatic GEO Signatures Human
Set type: genes differentially expressed between conditions of a GEO RNA-seq study

Up-regulated or higher (250):
CLEC4E DCUN1D3 POLR1F PLK3 TAGAP DNAAF1 GLT8D2 RP5-850E9.3 ID2 SLC7A5 IL17C LACTB CD83 MAGEA10 PLAUR PPP1R15A HMGA1 CSRNP1 RP11-457M11.6 CCL20 IGSF6 EREG RP11-16E23.4 SERPINA10 VILL
BATF3 SLC35B2 PNRC1 IL1RN LIMS4 RASGEF1B RP5-1041C10.3 IL10RA BRD2 FAM110A PIM3 RPS10P5 REL CTDSPL CCRL2 PCDHB14 CLIC4 CAMK1G CXCL2 GPR84 IRAK2 SPAG7 ZFY CDC42EP3 TBC1D3D
NCR3LG1 SEC22B NXT1 NONOP2 FKBP14 CD48 NIBAN3 NFKB1 RHOV NLRP2 RELB IVNS1ABP IFNGR2 TMEM165 ASTL NDUFV2P1 MAFF NR1D1 CXCL8 APLP1 GADD45B ATP6V1C1 ETS2 SOD2 RP11-12A2.1
MTND4P26 SAMSN1 RP11-358L22.2 AC112198.1 BIRC3 TNFAIP2 MTATP6P26 EPM2AIP1 DUSP1 DUSP2 TIPE1 RP11-167N24.3 FUT4 RILPL2 TGIF2 PPP1R15B VWA3B SERPINB9 RP11-632K20.2 RALGDS GBP3 RPL9P7 IPO7 DUXAP9 DUSP5
JUNB RNF144B XBP1 PTGS2 N4BP1 COL1A1 HPN RAP2C LACC1 HDGF AC006449.1 IL18 TMEM185B TNF KLF10 ARHGAP22 CXCL3 CXCL1 ZFP36 BTG2 BCL3 SHLD2P2 RPS2P45 CCL4L2 PHLDA2
IRF2BP2 PRR7 TMC2 SERF1B TAMALIN TULP2 MAP3K8 IL1A FAM177A1 AGBL4 HELB SCIN PRDM7 CFL2 TMEM41B ULK4P1 DNAJA1 PTX3 RP11-398A8.1 OLR1 HMGCS1 CD274 B4GALT5 UPP1 G0S2
TMEM120B ACOD1 NFKB2 CLOCK SLC30A4 PLK2 CCL3L3 MEI1 DDIT4 TICAM1 RELA NANOG C10orf55 COXFA4L3 ADRA2B IER5 SNN CKAP2L MAPK6 MRPS24 TRIP10 CCL3 PTGES DIAPH3 CDH17
RP11-65B7.2 NFKBIA RFX5 MVD TNIP1 CTSH FFAR2 ICAM4 TIFA SH2D3A CCL4 GTF3C6 PRADC1P1 TMEM205 RTN2 F3 MFSD2A NFKBIE CHP2 AZIN1 PIM2 PLAGL2 RP11-95M15.2 SHROOM4 MIS18A
SPATC1 SLC11A2 RP11-504G3.4 NFKBIB WSB1 ANKDD1A TTL MRPL24 AC007272.3 IL1B PDE4B ACAT2 NBN SPHK1 PNPLA1 AC006449.2 TJP1 KCNJ2 ZC3H12A ARL5B RP11-504P24.3 PRDM1 OSBPL6 ABCF1 Z97634.3
BTG3 EHD1 MIR9-1HG PSD TNFAIP3 SCN1B ICAM1 MRPL14 BCL2A1 NIPAL4 NFKBIZ FBXO48 TRAF1 BMF FDPSP3 CTC-527H23.1 PLAU WTAP CCM2L IFIH1 NFKBID NDUFV2 KCNJ12 TNFAIP6 SCARF1

Down-regulated or lower (250):
PHF12, FRAT1, KCTD12, PHOSPHO1, CH17-260O16.1, SMOX, INAFM1, ZC3HAV1, CA4, CASS4, GNMT, EVI2B, ARL11, NUTM2E, THBD, PIM1, KLF3, HSPE1P18, KLF2, WDR86, ZBED8L, ARRDC4, MBD4, TMEM70, GTF2H2B,
ZKSCAN4, WNT9A, PEX11G, UBALD2, OTUD1, PELO, TKTL1, VCPIP1, C5AR2, FAM53C, MANSC1, FOLR3, KCNE3, TRIM11, MRTFA, ZNF581, VPS35, KISS1R, TNFSF14, TMEM60, PDXP, TNNI2, ZNF230, SOCS1, TARBP2,
ORAI3, FRAT2, SIGLEC9, TSC22D3, CYTIP, JDP2, NACC2, PISD, IER5L, ZNF622, PRPS1P2, ADPRS, NUAK2, DOK3, NAT9, NTMT1, C1orf50, OASL, CHTOP, CH17-264B6.4, KCTD21, FARSA, NLRP6, GADD45G, FAM131A,
MLNR, GLI1, ASTE1, NPM3, ZNF552, EXTL3, CCR1, PLPPR2, AC090498.1, ZNF177, ZNF213, ZNF384, SLC38A2, ZBTB18, DHCR7, FEM1C, RP11-438J1.1, ZNF415P1, HLX, S1PR4, TMEM79, HAUS1P1, SEPHS2, RPL24P4, PLPP3,
RP11-678G14.6, OTX1, HOXA1, FAM78A, RUNDC1, METTL22, ANAPC13, TNFRSF12A, PHF23, RP11-163E9.2, PEX12, SRXN1, CNOT3, RP11-51L5.7, TRMO, IFI30, MOAP1, OGFR, TMEM252, AKT1S1, DEPDC1B, CYB561D1, ZBTB34, LRRC25, NAPRT,
RBM15, C1orf74, ZNF592, PEAK3, FAM86EP, RARA, KBTBD7, TMEM129, SPATA2L, TMX2P1, LINGO3, TSPAN16, CEBPD, DYNLT1, NECAB2, TLR1, LTB4R, GPANK1, RP11-111H13.1, RNASEL, NSUN5P1, SLC46A3, MRPL44, NCBP2AS2, TNFRSF1A,
SUCNR1, ISL2, FAM217B, CLMN, RTL8A, PPP1R3D, ZNF646, AKIRIN2, AP5B1, PPP1R35, BTG1, TMEM140, KLF6, OR10AA1P, DDX11L9, PGS1, BBS1, SLX9, RPL23AP66, YPEL3, RGS19, BOLA2B, CDK5R1, DYRK1B, TRAPPC14,
PHC2, SNAI3, PROC, ZBTB7A, MTX1, CDKN1B, ZNF18, CLP1, NQO2, TIGD3, ZNF217, RGS2, CDK9, SLC25A44, XKR8, TREML2, TRIM25, ZNF628, ATOSB, ZNF776, HHEX, AP003419.11, RP11-212D19.4, LILRP1, HCG27,
LILRB4, TPD52L2, MRPL40, METRNL, LYL1, CTD-3187F8.15, NDST2, ZFHX3, CISH, PGAM2, TBCC, ALG1L13P, TXNIP, TRAF3IP3, ITGA5, FADD, ATP6V0C, PPP1R3B, KLF13, POM121B, VNN3P, RAB3D, ACP5, HSPA6, RHOB,
SDR39U1, IRF2BPL, TRIM21, ID3, NUP50, CYREN, HOXA2, S100A11, ZNF222, EIF3FP3, TFEB, CEP19, ZNF343, MED11, MED25, ARID5A, KRT18P8, DUSP6, HSFX1, DNAJA2, ARF6, INKA2, ZNF200, C16orf54, TMEM222

Gene list: Neutrophil Vitro Cytokine Stimulation GSE40548 1
Study: GSE40548
